Organism: Homo sapiens
Source: Enrichr library SysMyo Muscle Gene Sets
Set type: genes differentially expressed in disease samples or models against controls
Resource: http://sys-myo.rhcloud.com/

Down-regulated or lower (126):
- ABHD4 (abhydrolase domain containing 4, N-acyl phospholipase B)
- ACVR2B-AS1 (ACVR2B antisense RNA 1)
- ADRM1 (ADRM1 26S proteasome ubiquitin receptor)
- ANO8 (anoctamin 8)
- APOM (apolipoprotein M)
- ATP5F1D (ATP synthase F1 subunit delta)
- ATRIP (ATR interacting protein)
- BCL7B (BAF chromatin remodeling complex subunit BCL7B)
- BLVRB (biliverdin reductase B)
- BOP1 (BOP1 ribosomal biogenesis factor)
- BRICD5 (BRICHOS domain containing 5)
- BYSL (bystin like)
- C11orf68 (chromosome 11 open reading frame 68)
- CACNG1 (calcium voltage-gated channel auxiliary subunit gamma 1)
- CHGA (chromogranin A)
- CHRM4 (cholinergic receptor muscarinic 4)
- COMTD1 (catechol-O-methyltransferase domain containing 1)
- CRY2 (cryptochrome circadian regulator 2)
- CRYAB (crystallin alpha B)
- DES (desmin)
- DHX38 (DEAH-box helicase 38)
- DPM3 (dolichyl-phosphate mannosyltransferase subunit 3, regulatory)
- DUSP8 (dual specificity phosphatase 8)
- FAM89B (family with sequence similarity 89 member B)
- FBXW5 (F-box and WD repeat domain containing 5)
- FEM1A (fem-1 homolog A)
- FPGS (folylpolyglutamate synthase)
- GLRA2 (glycine receptor alpha 2)
- GPT (glutamic--pyruvic transaminase)
- GYS1 (glycogen synthase 1)
- HRAS (HRas proto-oncogene, GTPase)
- HSPB7 (heat shock protein family B (small) member 7)
- HTT (huntingtin)
- KLHL26 (kelch like family member 26)
- KLHL40 (kelch like family member 40)
- L3MBTL2 (L3MBTL histone methyl-lysine binding protein 2)
- LINC00685 (long independently transcribed non-coding RNA 685)
- LINC01119 (long independently transcribed non-coding RNA 1119)
- MAP2K2 (mitogen-activated protein kinase kinase 2)
- MARK4 (microtubule affinity regulating kinase 4)
- MAVS (mitochondrial antiviral signaling protein)
- MBD6 (methyl-CpG binding domain protein 6)
- MED25 (mediator complex subunit 25)
- MIIP (migration and invasion inhibitory protein)
- MLST8 (MTOR associated protein MLST8)
- MPND (MPN domain containing)
- MPST (mercaptopyruvate sulfurtransferase)
- MRPS2 (mitochondrial ribosomal protein S2)
- MRPS34 (mitochondrial ribosomal protein S34)
- MYPOP (Myb related transcription factor, partner of profilin)
- NCLN (nicalin)
- NFKBIB (NFKB inhibitor beta)
- NOC4L (nucleolar complex associated 4 homolog)
- NOSIP (nitric oxide synthase interacting protein)
- NPLOC4 (NPL4 homolog, ubiquitin recognition factor)
- NSUN5 (NOP2/Sun RNA methyltransferase 5)
- OVOL1 (ovo like transcriptional repressor 1)
- P2RY2 (purinergic receptor P2Y2)
- PC (pyruvate carboxylase)
- PCBP1 (poly(rC) binding protein 1)
- PDCD2L (programmed cell death 2 like)
- PLEKHM2 (pleckstrin homology and RUN domain containing M2)
- POMGNT2 (protein O-linked mannose N-acetylglucosaminyltransferase 2 (beta 1,4-))
- POP7 (POP7 ribonuclease P/MRP subunit)
- PPM1K (protein phosphatase, Mg2+/Mn2+ dependent 1K)
- PPP6R1 (protein phosphatase 6 regulatory subunit 1)
- PRR12 (proline rich 12)
- PRSS36 (serine protease 36)
- RAD23A (RAD23 nucleotide excision repair protein A)
- RALY (RALY heterogeneous nuclear ribonucleoprotein)
- RBM42 (RNA binding motif protein 42)
- RELA (RELA proto-oncogene, NF-kB subunit)
- RNF126 (ring finger protein 126)
- RP1-28O10.1
- RP11-104F15.9
- RP11-12G12.7
- RP11-308D16.2
- RP11-500C11.3
- RP5-890E16.2
- RPAP1 (RNA polymerase II associated protein 1)
- RPL36 (ribosomal protein L36)
- RPL3L (ribosomal protein L3 like)
- RRP9 (ribosomal RNA processing 9, U3 small nucleolar RNA binding protein)
- SAC3D1 (SAC3 domain containing 1)
- SGCA (sarcoglycan alpha)
- SH2B2 (SH2B adaptor protein 2)
- SHISA4 (shisa family member 4)
- SLC2A4RG (SLC2A4 regulator)
- SLC67A1-AS (SLC67A1 antisense RNA)
- SLC7A8 (solute carrier family 7 member 8)
- SLX9 (SLX9 ribosome biogenesis factor)
- SNTA1 (syntrophin alpha 1)
- SOX21 (SRY-box transcription factor 21)
- SSX5 (SSX family member 5)
- SUN2 (Sad1 and UNC84 domain containing 2)
- SUV39H1 (SUV39H1 histone lysine methyltransferase)
- SYNGR2 (synaptogyrin 2)
- TBX1 (T-box transcription factor 1)
- TFEB (transcription factor EB)
- THAP11 (THAP domain containing 11)
- THAP7 (THAP domain containing 7)
- THOP1 (thimet oligopeptidase 1)
- TLE2 (TLE family member 2, transcriptional corepressor)
- TMED1 (transmembrane p24 trafficking protein 1)
- TMEM115 (transmembrane protein 115)
- TMEM120A (transmembrane protein 120A)
- TMEM120B (transmembrane protein 120B)
- TMUB1 (transmembrane and ubiquitin like domain containing 1)
- TSSC4 (tumor suppressing subtransferable candidate 4)
- UBAC1 (UBA domain containing 1)
- UBE2M (ubiquitin conjugating enzyme E2 M)
- UCK1 (uridine-cytidine kinase 1)
- USP21 (ubiquitin specific peptidase 21)
- VARS1 (valyl-tRNA synthetase 1)
- VIPR2 (vasoactive intestinal peptide receptor 2)
- VPS51 (VPS51 subunit of GARP complex)
- WBP2 (WW domain binding protein 2)
- WDR74 (WD repeat domain 74)
- YDJC (YdjC chitooligosaccharide deacetylase homolog)
- ZBTB16 (zinc finger and BTB domain containing 16)
- ZC3H18 (zinc finger CCCH-type containing 18)
- ZNF341 (zinc finger protein 341)
- ZNF346 (zinc finger protein 346)
- ZNF593 (zinc finger protein 593)
- ZNHIT2 (zinc finger HIT-type containing 2)
- ZNRF1 (zinc and ring finger 1)

Set: MGS660 Human vast lat COPD 8wk exercise v control GSE27536
Study: GSE27536
